Gene list: Genes Up-Regulated In Brain Vs Spinal Cord Derived OPCs From P7 Mice PMID30078729
Species: Mus musculus
Database: Enrichr library HDSigDB Mouse 2021
Study: PMID:30078729
Set type: gene signatures collected for Huntington's disease research
Resource: https://www.hdinhd.org/

Genes (684):
Lhx6 Cyp26b1 Lrch4 Grap Tbxas1 Actn2 Nckap1l Slc6a19 Gask1a Gpc5 Mst1r Adrb2 Tbcel Rtn4r Dct Cacng2 Gprc5c Lpo Angpt2 Epb41l4a Tsga13 Dclk1 Cacna2d1 Itih2 Ednrb
Igfbp2 Slc9b2 Slc25a34 Nrn1 Glce Diras2 Rag1 Rlbp1 Cited4 Ptprc Tubb3 Ezr St6galnac5 Met Tfcp2l1 St3gal1 Cd53 Col19a1 Pear1 Nrsn1 Ggn Sp9 Cped1 Helt Abca4
Angptl1 Phldb2 Pltp C3ar1 Pirt Dpp4 Ackr2 Eya4 Clmp Slc6a13 Slc22a2 Wnt5a Tfap2b Rap1gap2 Dmrta2 Kcnh7 Satb2 Enpep Elapor1 Ccbe1 Fzd6 Synpo Atp2b3 Ccnd2 Pla2g4e
Ugdh Lmod1 Ackr3 Fstl4 Arhgap30 Mpzl2 Sphkap Aldh1a7 Edn3 Mrgprf Lpar4 Htra1 Acss3 Crabp2 Frrs1 Card6 Arx Npy1r Il13ra1 Wnt4 Gcgr Cdh7 Ddr2 Clstn1 Galnt9
Egfr Gpr34 Cpne5 Lpp Sncaip Aox1 Pmel Sypl2 Cnpy1 Nox4 Fam180a Calb1 Tiam2 Cyp1b1 Pantr1 Lypd6 Cxcl12 St8sia6 Dlx1 Grm2 Rorb Msx1 Coxfa4l2 Adam5 Exoc3l4
Lratd1 Dlx2 Mapk12 Fat4 C1qa C1qtnf4 Srrm4 Igf2 Adap2 Hmgcs2 Foxq1 Srpx2 Frk Folh1 Icam5 Rnf180 Alx4 Hrh3 Mmp14 L3mbtl4 Npas1 P2ry1 Hcls1 Vwc2l Hpgds
Men1 Crb2 Dlgap2 Gjb2 Nrip3 Cldn10 Rgs4 Adamts19 Xpnpep2 Il22 Neurod6 Bgn Serpinf1 Wfikkn2 Nkain3 Pik3ap1 Stat6 Kcnh3 Asphd1 Adgre1 Lypd6b Mgat4c Tnfaip2 Eya1 Cpz
Sox1 Tmem37 Prdm6 Lix1 Clu Panx2 Anpep Pkdrej Mlip Kcnip4 Inpp5d Vgf Slc39a8 Eva1a Arhgdib Aldh1l1 Ptk2b Slc27a1 Sphk1 Tshr Ryr1 Bco2 Myo5b Dock2 Pld4
Col4a1 Acaa2 Nr4a2 Neurod1 Plcd3 Gpr88 Mrc1 Nrgn Six2 Filip1l Rab26 Gpr26 Alas1 Csf1r Crym Alox5ap Ncf1 Bmp6 Tm4sf1 Ostf1 Calhm5 Rasgrf1 Palmd Slc17a7 Isyna1
Slc18a2 Sidt1 Rab3il1 Il1rapl2 Slc67a1 Vstm4 Grm1 Sfrp4 Adora2b Sptbn5 Rgs5 Pla2g3 Stmn2 Pdk2 Ctss Gucy2e Mapk4 Col13a1 Aifm3 Hspa12a Acsbg1 Slc22a6 Tmem196 Erich2 Nphs2
Grin2c Insyn2a Ndnf Marchf1 Wdr86 Hcar1 Zcchc12 Cfhr1 Mef2c Inpp4b Lnx1 Gdf5 Grin2b Slco1c1 Kcnip2 Csdc2 Slc1a5 Rtl9 C1qc Vamp5 Adcy1 Map3k9 Fmod Pde5a C1qtnf7
Coch Epas1 Cck Fgd2 Pcp4 Nr2e1 Shank1 Myo10 Emx2 Nanos1 Mc5r Ace Tmem179 Tnfrsf11a Hs3st2 Laptm5 Arhgap25 Cyb561 Slc22a8 Mlc1 Ankrd45 Pou3f3 Mc4r Omd Npas2
Apobec1 Thy1 Myl6b Stard8 Ly86 Arhgap45 Stab1 Slc5a5 Adgre5 Clvs2 Emx2os Slc47a1 Foxf2 Ackr5 Tbx15 Vsnl1 Cubn Zic4 Heph Vstm2l Plce1 Lancl3 Necab1 Trip10 Ncs1
Ifit1bl1 Kcnk6 Scel Rpgrip1 Plscr1 Spata25 Mal2 Unc13c Nxph3 Nkx2-1 Fat2 Emid1 Trnp1 Asgr1 Tbx18 Fezf2 Epha6 Ark2c Bsg Syndig1l Lrrk1 Sv2c Tbr1 Pgm2l1 Syt4
Rasl11a Tuba1b Ikzf1 Gja1 Slc13a3 Kcnc4 Myo1f Nwd1 Sp8 Npr3 Pitpnm3 Mir340 Emp3 Parp3 Unc5d Shox2 Mir483 Trim63 Scn11a Slc26a7 Arhgef5 Lmx1a Insm1 Smad6 Agbl1
Vim Spaca1 Dact2 Angptl2 Lbh Kcng1 Lrrc32 Crhbp Pla2g5 Epyc Rreb1 Ggt5 Ntsr1 Ubl4b Bmp15 Otx1 Optc Trpm6 Nedd9 Slc14a1 Ddr1 Doc2b Pfpl Anxa4 Frmd7
Gsx2 S1pr1 Gda Hs3st4 Fcgrt Fxyd5 Coro2a Slc6a17 Ripor3 Fam163b Pdyn P2ry12 Col7a1 Itpka Spock1 Tnfrsf19 Myof Marchf4 Neurod2 Foxg1 Slc6a12 Pyroxd2 Meis2 Eva1c Pgm5
Pik3cg Ogn Lzts1 Prelp Nyap2 Trpc4 Igfbpl1 Grin2a Dio2 Rin3 Shisa3 Rgl3 Dmrtb1 Rxfp1 S100a2 Sult1a1 Pak6 Nptx2 Trim66 Lama1 Prex2 Dlx6 Fkbp1b Slc16a12 Oprm1
Ano2 Sh2d3c Sstr2 Cpne6 Rgs6 Hapln1 C1qb Pdgfrb Fgl2 Gpr158 Ifnar1 Ssc5d Rab20 Itgb5 Lsr Igf2bp3 Syt1 Hrc Gcnt4 Scube2 Npy Phex P2rx6 Cfap54 Myo16
Dync1i1 Robo3 Slc16a4 Kcnn4 Lox Hspb8 Islr2 Tfap2a Ripply2 Qprt Fibin Tjp3 Slitrk2 Gpr149 Colec12 Ccn3 Rasgrp1 Fmo4 Six3 P2ry13 Sod3 Filip1 Tfr2 Camk2a Gli3
Slc16a11 Plppr5 St8sia2 Tmprss7 Lepr Sel1l3 Alx3 Cd33 Dab2 Tgm2 Osmr Heyl Gjb6 Ipcef1 Nhlh2 Col4a2 Cntn1 Cpne4 Ston1 Vav1 Fstl5 Dapp1 Il13ra2 Parp14 Abcc6
Kcnk10 Alx1 Atp1b1 Atp13a4 Stum Ntn5 Plscr4 Mims2 Eng Phyhip Nid2 Dnah2 Ryr2 Rbms3 Mical2 Chl1 Vgll3 Sparcl1 Srgn S100a3 Cmbl Pf4 Kcnj6 Spo11 Chrm3
Slc24a4 Cntnap4 Tesl2 Afg1l Egr3 Chst7 Lhx2 Efcab6 Golga7b Gucy1b2 Perp Htr1f Cpt1a Ctsc Tmprss3 Slc6a7 Bst2 Gabra5 Cx3cr1 C1qtnf1 Vax1 Bdh2 Kremen1 Cyth4 Camkv
Adamtsl3 Ccdc85a Efna5 Tspo Bnc2 Tnfaip8 Aqp1 Adamts3 Syt5 Ppara Abca1 Draxin Ablim1 Musk Zfhx4 Tacr3 F13a1 Cfap52 Cntnap3 Mpped1 Vcam1 Lamc3 Itga11 Prrx2 Il34
Adra2a Arid4a Klhdc7a Tmem200c Oser1 Anxa3 Zic5 Ranbp3l Tvp23a Scn3b C2 Maf Cfhr4 Flvcr2 Lmntd1 Rtn4rl1 Kcnh1 Fam181a Ptgdr Cxxc1 Dmrt3 Tyrobp Nwd2 Dpyd Gad2
Ccn2 Ptgds Gria2 Wnt9a Grm3 Ampd3 Adcyap1 Gpr12 Ctsh Pcsk5 Foxc1 Iqcj Cntn5 Rcan2 Ighm Insrr Foxd1 Ddn Slc1a3 Itih5 Wdfy4 Emx1 Sh3tc1 Vtn Fam107a
Txlnb Amot Gxylt2 Itga1 Aspg Shank2 Hacd4 Ptgs1 Ch25h Moxd1 Serpind1 Plxnd1 Tmem204 Angptl4 Zic2 Aldh1a2 Edar C4b Acot12 Dmgdh Gpnmb Celf2 Nfam1 Fmo1 Ccdc177
Kcnj16 Sox9 Pdgfb Myo18b Slc13a4 Map3k8 Pde3a Adgb Ptprn
